Set: CPC006 A375 24H-hdac6 inhibitor isox-10.0
Species: Homo sapiens
Database: Enrichr library LINCS L1000 Chem Pert
Set type: genes differentially expressed after treatment with a drug or compound
Resource: https://clue.io/

Up-regulated or higher (216):
ABCC3, ABI2, ABI3BP, ABR, ACAA2, ACO2, ACOX1, ADAM17, ADAR, ADCY9, AGRN, AK2, AKAP13, AKAP9, AKR1B1, AKR1C2, AKR1C3, ALDH3A1, ALDH7A1, ANKRA2, ANKRD12, ANKRD26, APIP, APMAP, APOE,
ARHGAP12, ARHGAP28, ARHGAP33, ARHGAP35, ARHGEF17, ARMC1, ASPH, ATP2B1, ATP6V0A2, ATP6V0E1, ATXN2L, AURKA, BNC2, BNIP3, BRD4, C1QA, C1QB, C2CD3, C9ORF38, CA12, CA5BP1, CACNA1D, CACNA1F, CACNB2, CALCRL,
CAPN10, CBFA2T2, CCDC144A, CCDC59, CCDC86, CCKBR, CCND1, CCP110, CCR9, CD81, CDC14B, CDH17, CDKN2A, CDS2, CEBPD, CHD8, CHMP4A, CINP, CLN5, CNMD, COL1A1, COPS7B, COPS8, COPZ1, CREBL2,
CREG1, CRH, CRISP1, CS, DCAF11, DCAF6, DECR2, DKK3, DLEC1, DRD1, DST, DSTNP2, DUSP22, EDA, EDEM3, ELK1, ELP4, EMG1, EN1, ENDOU, ENPP1, EP300, EPS8L1, ERBB3, ESR1,
ETV5, FAS, FBXL12, FRMPD1, FRS2, FZD1, FZD9, GFPT1, GHR, GNAS, GOLGA1, GOLGB1, GRIN1, GRM1, GRN, GTF2H2B, GUCY1B1, GUCY1B2, H2AX, HADHA, HLA-DRA, HMGXB4, HNRNPF, HS2ST1, HSPH1,
IFT74, IGHM, IL16, IPO13, IQGAP1, ITGB3, ITM2B, JAG2, KAZN, KCNF1, KIF18B, KLHL27, L1CAM, LAP3, LARP1, LDB1, LIMCH1, LINC00115, LRPAP1, MACROH2A1, MINDY1, MPC2, MTF2, MXI1, NABP1,
NAXD, NCK1, NEU2, NFKB2, NHLRC2, NOTCH1, NR0B1, NR0B2, NR2F6, NR3C1, NRSN2, NRTN, NSG2, OAT, OSGIN1, PAGR1, PDE3B, PLS1, PMPCA, PMVK, PNLIPRP2, POU3F2, PPT1, PRAMEF11, PRDX6,
PREPL, PROM1, PSMG1, PTK2B, RAP2A, RARB, RELB, RRAGA, SLC2A6, SMC1A, SMNDC1, SNX6, SPP1, ST3GAL6, STIMATE, STK10, STUM, SYNGR3, TCP10L3, TCTA, TFCP2, TGFB2, TMEM230, TNK2, TRIM2,
UBE2C, UBR7, USP22, VCAM1, WSB1, XK, ZNF586, ZNF787, ZNF83, ZNF862, ZNHIT3, ZRSR2, ZSCAN12, ZSCAN16, ZYX, ZZEF1

Down-regulated or lower (223):
AAK1, AASDHPPT, ACSBG1, ACTR2, ACTR5, ADAMTS9, ADCY2, ADGRB3, ADGRE3, AKAP6, ALMS1, ALX3, AMD1, AMPD1, AMPD2, ANK1, ANKRD12, ANKRD27, ANXA3, AP2S1, AP3S2, APAF1, APC2, APPBP2, ARHGAP25,
ARHGEF40, ARID1A, ARL3, ASB1, ASGR1, ASNS, ATP2A3, ATP4B, ATP5MJ, ATP6V0C, ATP6V1A, ATP6V1D, AVPI1, BABAM2, BLCAP, BLK, BLOC1S1, BNC1, BOP1, BPHL, BRAP, BSPRY, BTN3A1, C1orf56, C2,
C2CD2, CACNA1I, CACNG2, CALCA, CALML3, CASK, CCDC92, CCHCR1, CCNC, CCNP, CCZ1, CD207, CD247, CD47, CD52, CDH18, CDHR5, CDKL5, CDV3, CES3, CHL1, CHRNA4, CIAPIN1, CIRBP, CISD1,
CLCA1, CLIC3, CLPP, COA1, COL10A1, COL11A1, COL16A1, COL4A3, CPSF7, CREB3L1, CROCC, CRYZ, CYP1A1, CYP2A7P1, CYP2W1, DAXX, DBN1, DCAF8, DDOST, DDX3X, DEGS1, DGCR6L, DLD, DMAC2L, DOCK9,
DSCC1, DUSP3, DUSP4, DYRK1B, DZIP3, EBP, EED, EHBP1, EIF4G1, ELMO1, EML3, EPHB1, EPRS1, FAM163A, FBXO28, FCAR, FERMT2, FGA, FGF18, FGFR3, FKBP1A, FOLH1, FXYD7, GAA, GABRG2,
GABRP, GABRR2, GFI1B, GH1, GK, GLOD4, GMIP, GNAS, GORASP2, GPX7, GRIN1, GUCY1A2, H2AC16, H2AC8, H2BC8, HEG1, HFE, HLA-DMA, HOXC4, HRC, HRH3, HROB, HS6ST1, ID2, IFNA14,
IL1A, JAG1, JMJD6, JPT2, KCNN2, KIFBP, KNG1, LINC00574, LINC01565, LYRM1, MAPKAPK2, MRM2, MYL9, NENF, NMT1, NPAS2, NPRL3, NTRK2, NUS1P3, OGT, OXCT1, PCM1, PEBP1, PIGB, PIK3C2B,
PKLR, POLD4, POU4F2, POU4F3, PPID, PPP1R13B, PPP2R5D, PRR14L, PTGES, PTPN1, PUF60, RAB11FIP2, RAB21, RADX, RECK, RFX5, RITA1, RLBP1, RNMT, RPL23AP7, RPN1, RTL10, RUVBL1, SATB1, SH3BP5,
SHB, SOX11, ST7, STAT5B, SUGCT, TACC2, TAF6, TEX264, TFDP1, TIMM17B, TOP2A, TUBB6, TXNL4B, UBE2L6, USP1, UTP25, VAT1, VPS72, WNT6, ZC2HC1C, ZNF395, ZWILCH, ZXDC
